Organism: Homo sapiens
Source: Harmonizome dataset LINCS L1000 CMAP Signatures of Differentially Expressed Genes for Small Molecules
Set type: small molecule perturbation
Association: gene-small molecule associations by differential expression of gene following small molecule perturbation
Measurement: gene expression by L1000 assay

Increased expression (7):
- 1060P11.3
- ADO (2-aminoethanethiol dioxygenase)
- AKR1C3 (aldo-keto reductase family 1 member C3)
- DUSP2 (dual specificity phosphatase 2)
- PTGER4 (prostaglandin E receptor 4)
- SERPINE2 (serpin family E member 2)
- VCAM1 (vascular cell adhesion molecule 1)

Decreased expression (6):
- FPGS (folylpolyglutamate synthase)
- GPRC5A (G protein-coupled receptor class C group 5 member A)
- IGF1R (insulin like growth factor 1 receptor)
- LEF1 (lymphoid enhancer binding factor 1)
- LPL (lipoprotein lipase)
- MTUS1 (microtubule associated scaffold protein 1)

Gene set: BRD-K70327191_-666_MCF7_6.0_h_10.0_um
